Gene set: Genes Down-Regulated In Expression In Quadriceps Muscle Of 3 Mon Mbnl1 KO Myotonic Dystrophy Mice GSE14691
Species: Mus musculus
Database: Enrichr library HDSigDB Mouse 2021
Study: GSE14691
Set type: gene signatures collected for Huntington's disease research
Resource: https://www.hdinhd.org/

Genes (532):
Fnta, Rps3, Tmem41b, Cebpg, Ube2g2, Ell2, Scp2, Tsc22d2, Srgap2, Pi16, Slc15a5, Gosr2, Agtpbp1, Rnf11, Acyp1, Pi4kb, Grk2, Dusp19, Pex11a, Arfrp1, Adcy9, Orc4, Ecpas, Ube2l3, Enox2,
Epb41, Slc25a42, Plekha2, Sfmbt1, Sdf4, Slc16a10, Vps33a, Sox6, Rbfox1, Fundc2, Sc5d, Sox7, Polk, Abcf2, Vps72, Atp8a1, Dennd4c, Nin, Rrm2b, Ighm, Hoxa10, Ccdc91, Ube2d3, Celf2, Rab3ip,
Hps5, Pdlim7, Banp, Rnf157, Fbxo28, Homer2, Ddhd2, Wnt9a, Fbxw5, Krabd3, Atp11a, Gtpbp2, Phkb, Cog8, Qser1, Unc119, Clcn1, Capn7, Pde12, Pdf, Tmem267, Nras, Wdr41, Camk2a, Gfpt2,
Gon4l, Nr4a2, Cept1, Pdrg1, Tagap, Serinc2, Exoc7, Rab10, Sos1, Lifr, Eif1, Nek7, Ociad2, Dpp9, Npc1, Rxrg, Pgm2l1, Fbxo31, Dcaf5, Ap1ar, Dhdh, Kpna3, Mtarc2, Fam78a, Ccdc43,
Stxbp4, Malat1, Emc1, Reep1, Dicer1, Plpp3, Strbp, Orc3, Cntf, Pcgf6, Kpna4, Lrp6, Lats2, Necap2, Kcmf1, Ube2v2, Bbip1, Plpbp, Dynll2, Slc16a9, Lta4h, Cuedc1, Cdc37l1, Paip2b, Pcyox1,
Ghr, Lactb2, Kcnb1, Zdhhc3, Mia3, Eif4ebp2, Acvr2a, Gfm1, Dgcr6, Sytl2, Lynx1, Asb10, Nrip1, Slc26a6, Sort1, Bicd2, Rnf130, Slc9a6, Lrrc20, Naa15, Homer1, Ube2b, Exd1, Mib1, Lgi1,
Plin5, Pdxk, Rora, Kcnma1, G0s2, Tpm3, Rabep1, Smad3, Uhmk1, Grem2, Jade1, Dennd1b, Dnajb14, Ercc6l2, Fam131a, Sec24a, Kcnc1, Eif4e2, Snrpn, Evc, Washc4, Egln3, Phf20l1, Kif2a, Irs1,
Xrcc5, Asb5, Fundc1, Marchf5, Mecr, Smox, Tiam1, Vegfa, Ret, Slc15a4, Lrrc38, Spns2, Sgf29, Ppp1cc, Grina, Mprip, Sod2, Usp34, Ripor2, Syncrip, Myh6, Angpt1, Nmrk2, Pard3, Lsm14a,
Hnrnpa2b1, Reep5, Ppm1l, Dnajc21, Kcnq4, Ctsb, Chm, Pmepa1, Camsap1, Arnt2, Aff4, Nacc2, Pigv, Slc25a36, Ormdl1, Lgr4, Pkdcc, Gpt2, Dyrk2, Prkar2a, Igfbp5, Nudt6, Fbxl17, Top1, Mark2,
Ndrg1, Dkc1, Rpia, Gpcpd1, Snurf, Apbb3, Phf2, Rabgap1l, Rnf126, Sox18, Dnajc16, Plaat1, Trip12, Trpm7, Aga, Pofut1, Mad2l1bp, Hif1an, Cdk19, Nkain1, Rab12, Wbp2, Mzt1, Uevld, Hcfc2,
Zbtb41, Rph3al, Akr1a1, Tmpo, Pfkfb3, Tppp, Crcp, Tmem186, Gorasp1, Tmem201, Sft2d2, Cpeb1, Elp3, Tor1aip2, Vamp1, Impact, Cep350, Pde4b, Satb1, Ptk2, Dcun1d2, Fndc5, Tmem109, Plekhb2, C2cd2,
Pcbp4, Smarca5, Vasp, Ctr9, Gatad2b, Ran, Coq10b, Armc8, Plcd4, Tnnt1, Gpd1, Myl2, Bmpr2, P4ha1, Osbpl6, Ubl4a, Serinc3, Kdm5a, Lpl, Exoc6, Tent4b, Dagla, Reep3, Tnnc1, Tmtc1,
Dnajc13, Nr3c1, Pja1, Galnt1, Amotl1, Actr3b, Cmc2, Tmem64, Amz2, Ccdc146, Adi1, Obscn, P4ha2, Lbr, Slc37a4, Rab21, Me1, Ccnk, Wtap, Hook1, Tln2, P2rx6, Med20, Tspan14, Ar,
Rhobtb2, H2ax, Deptor, Atp2a2, Srebf1, Wapl, Gpr146, Prkcd, Rala, C1galt1, Rnf170, Tardbp, H6pd, Slc27a1, Dnajc27, Usp9x, Mavs, Rfesd, Ccdc47, Ddit4l, Scrn3, Nucks1, Abcc5, Tpm1, Mcam,
Myh7, Prkab2, Ide, Spast, Dnaja1, Tmem143, Alad, Crot, Cdc73, Mettl14, Larp1b, Daglb, Dnajb2, Ublcp1, Lpin1, Tuba4a, Srsf10, Hipk2, Ate1, Kif1c, Cxcl14, Tmem268, Styx, Zfp91, Adamtsl1,
Ubr3, Gpd2, Eps15, Dusp8, Snx3, Ncoa4, Zfhx3, Zdhhc18, Fhod1, Gpatch8, Eif2d, Capn3, Calm3, Slc25a12, Zcchc24, Agpat3, Pias2, Xtbd1, Vezf1, Cdc50a, Ranbp3, Mbnl1, Rxra, Maf, Scn4b,
Crispld2, Med25, Htra1, Znrf2, Nup50, Slc25a51, Zfand3, Eloc, Msrb1, Npr2, Sra1, St3gal2, Odc1, Rock2, Dhps, Slc9a2, Selenot, Efhd1, Faap100, Btaf1, Tecpr2, Snrpd3, Six2, Trappc6b, Ttll7,
Taf12, Map2k2, Tcf25, Hoxc10, Sos2, Crhr2, Pafah1b1, Thbd, Kmt5a, Gnpnat1, Asf1a, Mvb12b, Zbtb26, Card10, St7l, Pcmt1, Atp6v1b2, Eed, Epn2, Enho, Pla2g7, Psmc6, Pacs2, Pds5b, Rnf168,
Fads6, Anapc16, Slc35a2, Usp45, Czib, Amd1, Prpf4, Slc38a4, Maip1, Tnip1, Haus1, Ppat, Ccdc6, Sun2, Alpl, Naa16, Sqor, Osgin1, Mtap, Aldh1l2, Ap4e1, Ccl11, Hnrnpd, Ndrg3, Rmdn1,
Calm1, Rfxap, Msrb3, Ash1l, Amigo1, Arfgap2, Klf4, Slc41a3, Filip1l, Ciart, Ccdc50, Abhd8, Laptm4b, Ifngr2, Atpsckmt, Kcnab1, Pgm1, Tnni1, Retsat, Tab2, Mrln, Ppp4r2, Mob2, Casp12, Pcp4l1,
Zbed4, Mkln1, Ak4, Caprin1, Efcab6, Ptp4a1, Cnot4, Ssx2ip, Hal, Nus1, Tlcd4, Cyb5d2, Optn, Atmin, Alkbh5, Gtf2a1, Gdap1, Ubxn2a, Plekhb1, Ttc19, Nhsl1, Narf, Hexim1, Prkaa2, Dtna,
Spon1, Heca, Mmd, Slc20a1, Ipmk, Dtwd2, Acot7
